Gene list: CPC018 A375 6H-BRD-K03015355-10.0
Species: Homo sapiens
Database: Enrichr library LINCS L1000 Chem Pert
Set type: genes differentially expressed after treatment with a drug or compound
Resource: https://clue.io/

Up-regulated or higher (20):
BHLHE40, TANC2, IPO9, CCKBR, KATNA1, TAX1BP1, DTNA, JMJD7, NRP2, ATP2B1, MEAK7, PRDM5, GOLGA2, HAVCR1, AASS, PAGR1, DNMT1, DTL, SLC27A3, TALDO1

Down-regulated or lower (14):
CEP83, CCL5, DNAJC4, EHMT1, POP4, CACNG4, DPY19L2P2, CEP85, C6orf62, CTNNAL1, RUVBL1, PIGB, ASAP3, FRZB
